Gene set: Sligrl-Induced Gene Changes Nhek GSE132174 1
Species: Homo sapiens
Database: Enrichr library RNAseq Automatic GEO Signatures Human
Study: GSE132174
Set type: genes differentially expressed between conditions of a GEO RNA-seq study

Up-regulated or higher (250):
ZNF561, STK17B, MAP3K13, RET, GCH1, MCL1, CSRNP1, TMCC3, MZT1, HAS2, B3GNT2, ZNF791, RP11-325O24.5, MOB1A, PLK2, SLC19A2, MINDY3, COLEC12, UBE2W, TXNRD1, TSC22D2, SLC37A3, CXCL2, GPRC5A, CHUK,
ZNF25, CEP44, HSPE1P3, WBP4, TADA2A, FOSB, CGAS, CTF1, RUNX1, FBXO48, LYPLA1, PRKACB, CASD1, TBC1D22B, ZNF519, STARD4, AMOTL2, LIX1L, C5AR2, SLC16A1, NUP43, C1QTNF6, SMIM8, SLC30A2, DNAJB14,
DCK, ZNF808, HMGCS1, IGHVII-30-43, VMA21, C1GALT1, SLC25A32, FGF5, SSTR2, ZNF529, SNAPC3, TRIB1, STYX, DNAAF1, DDX5, MSS51, SAMD8, DNAJC16, SLC38A5, NFATC2IP, AC009060.1, HMGXB4, PTGER4, GNE, PIK3R2,
ZNF100, TNFAIP3, PPM1K, CACNA1D, EDN1, UBE2E1, HMGN4, JAG1, ZNF461, MAT2A, CITED2, PTGS2, ATF3, PDGFC, CSRNP2, TMEM175, SLC25A16, R3HDM4, NET1, CDKAL1, IDH3A, EREG, PHLDA1, NAA50, VGLL3,
ZC3H6, CXCL8, WSB1, ADAMTS1, STK38L, CCNL1, DCUN1D3, RRM2B, INHBA, CH17-431G21.1, MGC2752, SCD5, DPY19L4, DUSP10, PNPO, FEM1B, WEE1, PXYLP1, ZNF772, DENND6A, SINHCAF, SERPINB2, FBXW11, FOXN2, ZNF492,
DCAKD, PSMD5, CLDN12, SLC35A3, FOS, HBEGF, CLCN4, EIF5A2, ETNK1, PLK3, RAB6A, TMEM209, PPFIBP1, CAPZA2, HAUS2, SNAPC1, ZNF619, KDELR1, CCSAP, PTP4A1, LYRM7, C4orf46, UBP1, ZFP36L2, RP3-382I10.7,
MARVELD2, PI4K2B, MSMO1, SLC71A2, ZNF280C, C5orf22, MEIS1, TMEM144, ZNF718, TMEM65, IL6, TMEM39A, IL1A, ZNF527, DUSP1, SMARCD1, LATS2, ELL2, AP1S1, DDX60L, CPEB2, L2HGDH, TRIM22, POLE3, SDE2,
CMTM6, MPZL3, NR4A2, ATAD1, ZNF432, TIMM23B, NFKBIA, SCAMP4, RUMY1, HNRNPA0, FOXJ3, SMN2, TGFA, TM9SF3, TBX3, BPGM, NUCKS1, AC068533.7, ARL5B, GOLGA8S, PKD2, MDM2, SLC16A9, CLDND1, HSF2,
LSM11, GPR82, TAF13, UGCG, FHIP2A, RNF157, RND3, KCNQ3, SLC9B2, YOD1, ZFP36L1, ZBTB25, NFKBIZ, MBTPS2, LNX2, TMEM50B, NRAS, MDFIC, IL1B, AASDHPPT, SNRPA, IMPA1, BTG2, RLIM, PPP1R15A,
NT5DC3, CCNG1, DNAJB9, ZUP1, ZFP36, SLC35D4, GAS2L3, TFAP2C, WNT5A, TMED7, TMEM267, MARCHF7, SGK1, TMEM64, TP53INP1, PHF1, ZMPSTE24, PAFAH2, PRICKLE2, APH1A, CASP2, CAPZA1, MT-ATP8, SLC2A3, SPCS3

Down-regulated or lower (250):
NMB, UBL4A, KMT2A, DALRD3, GPSM1, PTGR1, SEC14L1, KMT2D, CHMP2A, LY6K, PPL, GIT1, SLC47A2, EEF1G, AC145212.2, NOL3, CD151, PTENP1, INKA1, DNAH7, C19orf53, RPL8, PRKD2, H1-2, ATP5MJ,
BUD31, TCEAL3, MRPS11, DDX41, KIF26B, KRT17, MRPL27, POLR2I, IRF7, AC090094.1, DYNC1H1, C11orf98, TENM4, MSRA, USE1, RAB11FIP4, PTTG1, UBA52, PTDSS2, FIBP, E4F1, GAB2, NUDC, RPS17, EDF1,
RPL36A, MRPL20, MYL6, LARS2, STUB1, KRT16, ALDH3B2, CIART, TMEM11, IGFBP2, MRPL23, ZNF81, TBC1D16, SYNE2, EPHA1, SPTAN1, SPRR2G, AVPI1, CAPNS2, NUPR1, HERC2, MYCBP2, SSU72, MAD2L2, PCSK9,
TEAD4, SMARCA4, GUK1, SLC22A23, DSC1, SDF2, PWP2, NOP10, ZNF622, CD163L1, SACK1C, COX14, IFIT1, FBL, PSMC1, HEXD, RPL37A, UQCRQ, MPG, TMEM126B, SMG1P4, C14orf119, MPHOSPH6, BOLA2B, PQBP1,
LONP1, DSP, MACF1, ADGRE2, LRP1, NDUFA2, AP2S1, GPN2, ATP10B, AXIN1, CAD, KRT14, DSG1, ALOX12B, DIDO1, ARL3, DYNC2I2, MRPL48, FAM50A, AQP3, AVEN, TIMM8B, JTB, FOLR3, ALAD,
HUWE1, RPL13A, UBR4, KRT7, CYC1, SART1, JAGN1, KCTD11, IFITM1, RPL24, TSSC4, CTD-2116N17.1, FAT2, TMSB10, NT5C, DDI2, MLST8, ZNHIT1, SNRNP35, EPHX3, BCL2L12, HIRIP3, MFN2, PINK1, RECQL4,
SLC35F3, PI3, MUC1, NOS1, PUF60, RPL38, CTD-2192J16.22, FOXH1, WFS1, AKR1C3, TCEAL4, GRHPR, SALL2, PCNT, RPL23A, RPL27, RNF213, CAVIN3, PCLO, SF3B2, TUBB2A, RPS15, HIVEP2, PRSS3, MRPL22,
POP7, DHPS, CAPG, NOSIP, RPL18A, S100A2, SCO2, AKR1C2, HSPA1A, RPS20, NUDT8, RASSF7, AHNAK2, MAML3, POLR2J, SRSF4, MED4, FAT1, ZNRD2, TMEM54, AHNAK, UBE2O, TXNIP, TXNDC17, UBE2SP1,
RPS13, AEBP1, NDUFB10, EIF4EBP1, SLIT3, GALNT18, ABCF1, GOLGB1, RP11-572P18.1, MGMT, DEXI, HRAS, VEGFB, KLK11, PIN4, BOD1, CIDEB, MKI67, SNRPD2, CWC15, EPPK1, PCYT2, RFESD, GPX4, TUFM,
MRPS21, TPT1, SSR4, TNFRSF13C, KRT1, COX6C, BAG6, SCNM1, RIN1, GSTM3, SPAG4, RBM42, H2BC5, RPL35A, ARRDC3, PRPF31, LRBA, RPS11, RP11-641D5.1, SPEN, LSM10, PAF1, GNPTG, ERC1, NDUFB9
